Organism: Homo sapiens
Source: Enrichr library RNAseq Automatic GEO Signatures Human
Set type: genes differentially expressed between conditions of a GEO RNA-seq study

Up-regulated or higher (250):
EZR, GAPDH, CT45A3, DNAJB2, SLC38A2, FLNA, CALM2, OSMR, CTSB, TRIM44, TWF1, PALM2AKAP2, PARD6B, TPM1, SLC39A14, VEGFA, DIAPH1, TMEM123, ZNF217, ARHGAP29, CAST, CAV1, VPS35, DSTN, HMGCS1,
TARS1, ANO6, TAPBP, MYL12A, MICB, WWTR1, NARS1, AHNAK2, GPRC5A, CRIM1, MYL6, EEF1A2, HERC4, EREG, TMSB4X, FHL2, UPP1, KCNN4, TAP1, SRGAP1, CAV2, ARPC4, FADS1, CTSZ, PSAP,
USP31, ANXA1, TNFRSF12A, BRD9, SLC2A1, CCND1, PRR13, MCAM, UGCG, CD109, HLA-A, HSPA5, MAP1LC3B, STC2, FAM111A, H2AC8, CTNNA1, MGLL, MT1M, TUBA4A, FAS, ETV1, LNPEP, SERINC3, OGFRL1,
RPL9P8, CGAS, H1-0, STAT3, BASP1, VMP1, ATP6AP2, NAV2, EPAS1, ENO1, TBC1D2, KCMF1, PRNP, ATP6V0D1, DCBLD2, TNS3, ITPR3, EPG5, JUP, THBS1, BIRC2, EIF6, CPNE8, TGFBR2, YWHAZ,
AHNAK, CD63, KLF10, CYB5B, CCT5, GLS, DTX3L, YAP1, NPNT, EGFR, PTPN12, EFCAB14, RAC1, ADAM9, ADAM10, VCL, SAMD4A, ADGRE5, SLC12A7, FOSL2, SPTAN1, L1CAM, ANXA2, NFAT5, SLC16A3,
CYP51A1, H2BC7, SLC7A5, NETO2, H3C4, TRIM25, EPHA2, KRT18, PATL1, BRI3, ADK, ZFAND3, ATL3, ITGAV, KLF4, PAK2, MEF2D, SNX8, PLK2, LMNA, CAVIN1, BICC1, ACTB, CRK, ANKRD33B,
RASA3, IGFBP4, SDC4, JADE2, PLOD3, ATP6V0C, MYOF, PTPN14, TMBIM6, MTMR12, LDLR, NEDD4, SOD2, CCN1, TXNRD1, SGK1, FTL, FNDC3B, MET, YWHAB, ARHGAP23, NABP1, ZNF532, TJP2, HDGF,
OPTN, PSMC3, SYNPO, NFKBIZ, PRPF6, MCTP1, CSRP1, PRKAA1, BIRC3, GRN, PANX1, SACK1G, MCL1, DNAJA1, CASP4, TNFAIP3, GOLPH3, SQSTM1, NQO1, HIF1A, EXOC3, GNS, ASAP1, HLA-E, MYO10,
PTTG1IP, ACSL4, NIBAN1, VPS4B, LGR4, STARD4, SLFN5, TPM4, ITGA6, ATG101, NCEH1, AJUBA, ETV5, SURF4, ZFAND5, ITGB1, CTSA, MAFF, CDKN1A, NSUN2, CD59, GNG11, KIF3B, MYL12B, IL6ST,
MSRB3, TRIO, EFR3A, LDHA, KRT8, ARHGEF28, ACTR3, S100A10, LRRK1, RAB22A, ITPRIPL2, CKAP2L, ZNFX1, ITPRID2, UTP4, AIFM2, BZW1, ANXA3, STK4, NAMPT, AIDA, TES, CELF2, TPM3, PEG10

Down-regulated or lower (250):
ABCC8 ABTB3 ACVR2B ADAM11 ADAM23 ADAMTS17 ADAT2 ADCY1 ADCYAP1R1 ADGRL3 ADGRV1 ALDH1A2 ALX4 AMOT ANK3 ANKRD19P ANO5 ARID3B ARL10 ATP1B2 BARHL2 BEND4 BEX3 BMP7 BOC
BSN C1orf21 CA2 CACNA2D2 CACNB4 CALCB CASKIN1 CCDC3 CCDC8 CD302 CECR2 CES3 CLVS2 CNTN1 COL4A6 COLEC12 COMMD6 CPE CSPG4P12 CT476828.20 CUX2 DEAF1 DHFR DPYSL5 DTNA
DYNC2H1 ECEL1 EDRF1 ELMOD2 ELOVL6 ENTREP2 EPB41 EPB41L3 EPHA3 EPHA6 ERC2 EXO1 EYA2 FAM13A FAT3 FBL FBXL21P FGFR2 FLT4 FMN2 FOXG1 FOXP2 FRAS1 FREM2 FUZ
GAA GALNT16 GDF7 GLDC GNG7 GPC3 GPC6 GPM6B GPR180 GPR27 GPR50 GPRASP2 GSC GSTM3P1 HAND1 HAND2 HEY1 HIC2 HLA-DMB HLA-DPA1 HLA-DQB1 HMX1 HOXA6 HOXA9 HPCAL4
HS3ST3A1 HSPA1B IFFO1 IGDCC4 IGF2BP1 IGFBP2 IRS4 ITPRIPL1 JAM3 KCNT2 KIF1A KIF5A LAMA3 LIN28B LIN7A LINGO1 LONRF2 LPAR3 LRCH2 LRP1B LUC7L3 MACROH2A2 MAGED4 MAGED4B MAN2C1
MAP7D2 MAP9 MAPT MEF2C MEGF8 MKX MSI1 MTR MTURN MYEF2 MYH14 MYO3A NALF2 NCAM1 NDRG4 NEFL NEFM NELL2 NKX6-1 NOMO3 NPTX2 NRN1 NUDT10 NUDT11 NUP133
NYNRIN OGDHL P2RY1 PALD1 PARP1 PAX3 PCDH10 PCDH19 PCDH20 PCDH9 PCLO PCSK1N PDLIM3 PDPN PDZRN3 PHYHD1 PHYKPL PLCB1 PLXDC2 PNMA8A POU4F1 PPM1E PPM1L PRMT2IP PTPN13
PTPRU RADIL REEP2 RNF144A RP11-504P24.3 RP6-24A23.6 RPL24 RPL3 RPL4 RPL9 RPS17 RPS6 RPS6KA2 RRP7BP RTKN2 RUFY3 SALL1 SALL2 SALL3 SCARF2 SCN8A SDK2 SEC31B SIPA1L2 SIX1
SLAIN1 SLC22A23 SLC4A4 SLC7A3 SLIT2 SMARCA4 SMIM10L2A SNCB SOX4 SOX8 SPARC SPATA18 SPDYC STUM SUSD5 SYCP2L SYTL5 TBC1D4 TBX18 TENM1 TENM3 TET1 TEX15 TIAM1 TLN2
TMEM200C TMEM255A TNIK TRIM71 TRO TSHZ3 TUB TUBB2B UCHL1 UGT3A2 VANGL2 VASH1 WDR17 WNK3 ZCCHC12 ZGRF1 ZNF503 ZNF512 ZNF518A ZNF536 ZNF678 ZNF703 ZNF711 ZNF768 ZNF853

Gene list: Transcriptomes H1650 Setd2 Depletion GSE150809 1
Study: GSE150809
